Set: CPC014 NPC 24H-v4877-10.0
Species: Homo sapiens
Database: Enrichr library LINCS L1000 Chem Pert
Set type: genes differentially expressed after treatment with a drug or compound
Resource: https://clue.io/

Up-regulated or higher (106):
AAMDC, ABCA5, ABCC6, ABHD2, ADRA2A, ALDOB, ALG12, APBB2, APEH, ARHGEF2, ATAD3A, BGN, BLK, BMP15, BTN3A3, C1orf54, CCDC22, CCPG1, CD44, CDADC1, CDC42EP4, CEACAM1, CGGBP1, CLCNKB, CMC2,
CNKSR1, CNTNAP2, COL1A2, COL2A1, COL4A3, CREBBP, CRLF3, CRYGB, CTRB2, CTSK, DCHS2, DDAH2, DDR2, DDT, DDX31, DENND2A, DHRS7, DPEP1, DR1, EGFR, ELAVL1, ERAP1, ETF1, EXO5, FARP1,
FBLN2, FEV, FOXO3, GAPDH, GCAT, GCFC2, GNAT1, GTF2F1, GUCA1B, HMG20B, HOMER2, ICOS, IGFALS, IGHA1, IL6ST, ITGA2B, KDM5B, MAP2K2, MCM3, MINDY2, MRPS2, MTCL1, NHLRC2, NPHS1, NPHS2,
NPM1, NPTN, NR0B1, NR0B2, NR4A2, NRG1, NRIP1, NSUN6, NTRK2, NUMA1, OXA1L, OXSR1, PLXNB2, PLXNC1, PPM1H, PPP2R5E, PRDM2, PRDM4, PRKAR1B, PRNP, PSMA2, PTMA, RBMS1, SGF29, SKIC8,
SYK, TGFB2, UTP14A, WASHC4, ZNF512B, ZNF589

Down-regulated or lower (111):
- SNCA (synuclein alpha)
- NTRK2 (neurotrophic receptor tyrosine kinase 2)
- CLEC7A (C-type lectin domain containing 7A)
- CRYBB1 (crystallin beta B1)
- AJAP1 (adherens junctions associated protein 1)
- EPS8 (EGFR pathway substrate 8, signaling adaptor)
- PMPCA (peptidase, mitochondrial processing subunit alpha)
- GAPDH (glyceraldehyde-3-phosphate dehydrogenase)
- ITGB2 (integrin subunit beta 2)
- ATP6V0A2 (ATPase H+ transporting V0 subunit a2)
- IGFBP1 (insulin like growth factor binding protein 1)
- ATP5MJ (ATP synthase membrane subunit j)
- SCAND1 (SCAN domain containing 1)
- IGFBP6 (insulin like growth factor binding protein 6)
- EPAS1 (endothelial PAS domain protein 1)
- BATF (basic leucine zipper ATF-like transcription factor)
- CYP3A4 (cytochrome P450 family 3 subfamily A member 4)
- RBM15B (RNA binding motif protein 15B)
- HSP90B1 (heat shock protein 90 beta family member 1)
- NAV2 (neuron navigator 2)
- C1orf56 (chromosome 1 open reading frame 56)
- ADCK2 (aarF domain containing kinase 2)
- ARHGAP33 (Rho GTPase activating protein 33)
- IKBKB (inhibitor of nuclear factor kappa B kinase subunit beta)
- CASQ2 (calsequestrin 2)
- CNOT4 (CCR4-NOT transcription complex subunit 4)
- SGCB (sarcoglycan beta)
- HDAC6 (histone deacetylase 6)
- TSPAN4 (tetraspanin 4)
- CA4 (carbonic anhydrase 4)
- TEDC2 (tubulin epsilon and delta complex 2)
- GFPT1 (glutamine--fructose-6-phosphate transaminase 1)
- SLC25A16 (solute carrier family 25 member 16)
- CALM3 (calmodulin 3)
- SPAG7 (sperm associated antigen 7)
- LINC00574 (long independently transcribed non-coding RNA 574)
- EP400 (E1A binding protein p400)
- COPS7B (COP9 signalosome subunit 7B)
- ARHGAP25 (Rho GTPase activating protein 25)
- EPHX2 (epoxide hydrolase 2)
- ADAR (adenosine deaminase RNA specific)
- RRP8 (ribosomal RNA processing 8)
- DNAJC1 (DnaJ heat shock protein family (Hsp40) member C1)
- CASP3 (caspase 3)
- CUL9 (cullin 9)
- AKT1 (AKT serine/threonine kinase 1)
- NAXD (NAD(P)HX dehydratase)
- IGHM (immunoglobulin heavy constant mu)
- CAPN6 (calpain 6)
- ERBB2 (erb-b2 receptor tyrosine kinase 2)
- BLCAP (BLCAP apoptosis inducing factor)
- CDC25A (cell division cycle 25A)
- CADM4 (cell adhesion molecule 4)
- TGFBR2 (transforming growth factor beta receptor 2)
- ST3GAL6 (ST3 beta-galactoside alpha-2,3-sialyltransferase 6)
- GNB5 (G protein subunit beta 5)
- ZNF862 (zinc finger protein 862)
- COX7B (cytochrome c oxidase subunit 7B)
- CHKA (choline kinase alpha)
- GPR85 (G protein-coupled receptor 85)
- ARHGAP28 (Rho GTPase activating protein 28)
- AMN (amnion associated transmembrane protein)
- CDKL3 (cyclin dependent kinase like 3)
- EIF5A (eukaryotic translation initiation factor 5A)
- ITGA2 (integrin subunit alpha 2)
- DOCK5 (dedicator of cytokinesis 5)
- CA12 (carbonic anhydrase 12)
- HNRNPL (heterogeneous nuclear ribonucleoprotein L)
- CNTNAP1 (contactin associated protein 1)
- EPHA4 (EPH receptor A4)
- CD320 (CD320 molecule)
- FRMPD4 (FERM and PDZ domain containing 4)
- RAB27A (RAB27A, member RAS oncogene family)
- CLTCL1 (clathrin heavy chain like 1)
- CALR (calreticulin)
- GUSBP11 (GUSB pseudogene 11)
- ALPL (alkaline phosphatase, biomineralization associated)
- EPX (eosinophil peroxidase)
- LCOR (ligand dependent nuclear receptor corepressor)
- ABL1 (ABL proto-oncogene 1, non-receptor tyrosine kinase)
- GABRR2 (gamma-aminobutyric acid type A receptor subunit rho2)
- PDLIM1 (PDZ and LIM domain 1)
- RAI14 (retinoic acid induced 14)
- ABCF3 (ATP binding cassette subfamily F member 3)
- FAXDC2 (fatty acid hydroxylase domain containing 2)
- CHRDL1 (chordin like 1)
- RPL39L (ribosomal protein L39 like)
- KIFBP (kinesin family binding protein)
- FIS1 (fission, mitochondrial 1)
- CDKN2D (cyclin dependent kinase inhibitor 2D)
- BMP5 (bone morphogenetic protein 5)
- CENPN (centromere protein N)
- COPS2 (COP9 signalosome subunit 2)
- FLJ42627 (uncharacterized LOC645644)
- ACO2 (aconitase 2)
- DKC1 (dyskerin pseudouridine synthase 1)
- ETHE1 (ETHE1 persulfide dioxygenase)
- HBB (hemoglobin subunit beta)
- CRB1 (crumbs cell polarity complex component 1)
- DHRS2 (dehydrogenase/reductase 2)
- CRK (CRK proto-oncogene, adaptor protein)
- DBT (dihydrolipoamide branched chain transacylase E2)
- NPBWR2 (neuropeptides B and W receptor 2)
- CRISP3 (cysteine rich secretory protein 3)
- GLOD4 (glyoxalase domain containing 4)
- PUM2 (pumilio RNA binding family member 2)
- POP4 (POP4 ribonuclease P/MRP subunit)
- CDK16 (cyclin dependent kinase 16)
- CACYBP (calcyclin binding protein)
- CYP1A1 (cytochrome P450 family 1 subfamily A member 1)
- DIPK2B (divergent protein kinase domain 2B)
